Shigella flexneri_mouse_intestinal tissues_GDS3392_microbe:37
Mus musculus, Enrichr library Microbe Perturbations from GEO

Study: GDS3392
Set type: genes differentially expressed after infection
Resource: http://www.ncbi.nlm.nih.gov/geo/

Up-regulated or higher (281):
1200015M12Rik, 1200016E24RIK, 3930401B19Rik, Abhd17c, Ace2, Actb, Actg1, Actn4, Akr1b7, Aldoa, Amn, Anxa2, Anxa4, Apoa1, Apoa2, Apoa4, Apoc3, Areg, Arhgdia, Arpc1b, Atox1, Atp1a1, Atp1b3, Atp6v0b, Atp6v0c,
Atp6v0d1, Atp6v1f, Atp6v1h, AW112010, AY036118, Azin1, Bcar3, Bcl2l15, Bcl3, Bex3, Bex4, Btg1, Nhsl3, Calr, Capns1, Capza2, Card14, Casp4, Casp8, Ccl20, Cdh1, Cdh17, Cdhr5, Cdkn1a, Ceacam1,
Chmp1a, Cidec, Ckmt1, Cldn4, Cldn7, Clic1, Cmas, Cndp2, Commd4, Coro2a, Cox4i1, Creb3l3, Cstb, Ctnna1, Ctsa, Ctsb, Ctsd, Ctsh, Ctsz, Cxcl16, Ddit3, Defa24, Dgat2, Dmbt1, Dusp14,
E430024C06RIK, Eef1a1, Eef2, Efhd2, Eif5a, Eif6, Elf3, Emp1, Enpep, Epcam, Eps8l3, Erdr1x, Ets2, Fam162a, Fau, Fcgrt, Folr1, Fth1, Ftl1, Fuca1, Tbrg1, Gabarap, Galns, Gars1, Gba1,
Gch1, Gclc, Gipc2, Glb1, Glmp, Rps18-ps6, Gm12508, Gm13363, Gm16374, Gm5526, Gm5805, Gm8225, Gm9790, Gnai3, Golm1, Gpd2, Gpx2, Gpx3, Gpx4, Gss, Guca2a, Guca2b, H2-L, H2bc13, H6pd,
Hba-a2, Hbb-b1, Hexa, Hif1a, Hkdc1, Id1, Ifi30, Ifitm1, Ifitm2, Ifitm3, Ifngr2, Ifrd1, Il1b, Itm2c, Itpk1, Itprid2, Klf5, Klf6, Krt18, Krt19, Krt20, Krt8, Lcn2, Ldha, Lect2,
Lgals3, Lgals4, Lgmn, Litaf, Lmo7, LOC100044627, Lsr, Ltbr, Ly6a, Lypd8, Map2k2, Mapk13, Meltf, Misp, Mmp13, Ms4a8a, Mt1, Muc13, Muc17, Myl6, Nars1, Ndrg1, Neat1, Nfkbia, Npc2,
Npl, Nts, Oas1a, P2rx4, Pabpc1, Pde9a, Pdia3, Pdlim2, Perp, Pfn1, Plin2, Plscr1, Pmaip1, Prdx5, Prdx6, Prr13, Psmb7, Ptp4a1, Ptp4a2, Rab30, Rab5c, Rack1, Rap1b, Rars1, Rassf1,
Reg3b, Reg3g, Rhoc, Rhog, Rnf128, Rnf186, Rnh1, Rpl19, Rpl21, Rpl28, Rpl38, Rpl4, Rpl41, Rpl6, Rpl8, Rplp1, Rplp2, Rps15, Rps3, Rps5, Rps8, S100a1, S100a10, S100a11, Saa3,
Sars1, Sat1, Scand1, Selenok, Septin5, Serpina3g, Serpinb1a, Serpinb6a, Serpinb9b, Slc25a28, Slc27a4, Slc28a2, Slc35b3, Slfn2, Smagp, Socs3, Spink1, Spink4, Spint1, Sprr2a1, Sprr2a2, Sptlc2, Sqstm1, Srgn, Srsf5,
Stk17b, Stom, Tapbp, Tax1bp3, Tceal9, Tcn2, Tes, Tgm2, Tgoln1, Tifa, Tinagl1, Tm4sf20, Tm4sf4, Tm6sf2, Tmem140, Tmem259, Tmem37, Tmem54, Tmsb10, Tnfrsf12a, Trim15, Tspan8, Uba52, Ubald2, Ugdh,
Ugt2b34, Usp18, Vil1, Vps26a, Xbp1, Ywhah

Down-regulated or lower (319):
Rab5if, 1810009J06Rik, Arln, Stmp1, Atp5mj, Prss3b, Morf4l1-ps1, Abcd1, Abcg5, Abcg8, Abhd3, Acaa2, Acad11, Acadm, Acat1, Ace, Aco2, Acot1, Acsl5, Adamdec1, Adh1, Adipor2, Ahsa1, Akr1c12, Akr1c13,
Aldh18a1, Aldob, Amy2a4, Anapc5, Anxa13, Aoc1, Ap1m2, Ap3s1, Apob, Aqp8, Arf4, Asah2, Atp5f1b, Atp5f1c, Atp5mc1, Atp5mc3, Atp5me, Atp5mf, Atp5pf, Atp5po, B2m, Bbox1, Bdh1, Bpnt1, Calml4,
Capn15, Casp6, Cat, Cdc50b, Cdr2, Cel, Cela1, Cela2a, Cela3b, Cfi, Cgref1, Chchd2, Cideb, Cldn2, Clec2h, Clps, Clrn3, Cmtm8, Col3a1, Copa, Copz1, Cox17, Cox5a, Cox6a1, Cox6b1,
Cox6c, Cox7a2, Cox7c, Cpa1, Cpa2, Cpb1, Cps1, Crip1, Crot, Csf1r, Ctrb1, Ctrl, Ctss, Cubn, Cyb5a, Cyc1, Cyp4f16, Dbi, Ddx60, Dgat1, Dhrs1, Dnaja1, Ech1, Eci2, Epb41l3,
Ephx2, Eppk1, Ero1a, Esd, Etfa, Etfdh, Fabp1, Fabp2, Fbp1, Fbp2, Fh1, G6pc1, Ggh, Gip, Gjb2, Gm10268, Gm10335, Gm10709, Gm12191, Gm13430, Ubb-ps, GM19420, GM20253, Gm3150, Gm4076,
Gm6788, Gm8615, Gna11, Gng5, Gnpda1, Gpt, Gpx1, Gstm5, Gucd1, H19, H2-T23, H2az1, H2az2, Hadh, Hadhb, H2ac23, Hmgcs2, Hmgn2-ps1, Hsd17b11, Hspe1, Ifit1, Ifit2, Ireb2, Irf6, Kdelr2,
Kpna2, Lamp1, Lct, Leap2, Lgals2, LOC100503721, LOC100504949, LOC100504952, Lpcat3, Mdh1, Mdh2, Mep1b, Mertk, Mgst1, Mme, Mocs2, Mogat2, MARC2, Mttp, Myo5b, Naga, Ndufa1, Ndufa3, Ndufa8, Ndufb11,
Ndufb5, Ndufc2, Ndufv2, Ndufv3, Nipa2, Nipsnap3b, Nr0b2, Oat, Oaz1-ps, P4hb, Papss1, Pck1, Pcna, Pdcd4, Pdk4, Pdzk1ip1, Pgrmc2, Phyh, Pigp, Plac8, Plagl1, Plekhf1, Plpp3, Pnliprp1, Pnp,
Pnp2, Ppa1, Prss1, Prss2, Prss3, Try5, Psme1, Psme2, Ptgr1, RAB1, Rab9, Rbbp7, Reep6, Rmnd5a, Rnase1, Rnaset2a, Rp9, Rpl10a, Rpl11, Rpl13, Rpl13a, Rpl17-ps10, Rpl17-ps9, Rpl22l1, Rpl23,
Rpl23a, Rpl27, Rpl27a, Rpl34, Rpl35, Rpl35a, Rpl39, Rpl5, Rpl9, Rps11, Rps14, Rps15a, Rps17, Rps20, Rps23, Rps26, Rps27a, Rps28, Rps29, Rps4x, Rps6-ps4, Rps7, Rtp4, Sar1b, Scp2,
Sdf2, Sdha, Sdhb, Sdhd, Sec24d, Sec31a, Sectm1b, Sel1l3, Selenop, Sema4a, Sephs2, Serinc3, Sgk1, Slc25a15, Slc25a20, Slc25a3, Slc25a36, Slc25a5, Slc26a3, Slc27a2, Slc2a2, Slc34a2, Slc37a4, Slc3a2, Slc40a1,
Slc46a3, Slc7a7, Smcp, Smpdl3a, Snx3, Spns2, Sucla2, Sult1b1, Sult1d1, Sumo2, Sycn, Tbca, Tbcel, Tdrp, Tfec, Tfg, Tm9sf2, Tma7, Tmbim6, Tmed4, Tmem51, Tmsb4x, Tmt1b, Tor1aip2, Tpm4,
Tpp1, Tpt1, Tra2b, Trav9d-3, Trim31, Tspan13, Tspan3, Ttr, Txnip, Ugt1a10, Uqcrb, Uqcrc2, Uqcrfs1, Uqcrh, Vmp1, Xist, Reg1, Zfand6, Zg16
